# SA-1939936

Organism: Homo sapiens
Source: Enrichr library LINCS L1000 Chem Pert Consensus Sigs
Set type: genes differentially expressed after treatment with a drug or compound
Resource: https://maayanlab.cloud/sigcom-lincs/#/Download

Up-regulated or higher (244):
ABCC3, ABCC4, ACP5, ACTA1, ACTC1, ACTG2, ADAM28, AGTR1, AK1, AKR7A3, ALDH6A1, ANOS1, ANXA6, AOC1, APOM, ATP10B, ATP8A1, AZGP1, BBOX1, BEX3, BMP2, C1QA, CA2, CARHSP1, CCL4,
CCNB2, CD52, CD69, CD96, CDC25B, CDC42EP3, CEACAM7, CHI3L1, CHI3L2, CHP1, CKB, CKM, CLCA4, CLEC7A, CLIC1, CLIC3, CLU, CNN1, COCH, COL1A2, COL3A1, COL4A3, COL4A6, CPA3, CRIP2,
CSRP1, CSRP3, CWH43, CXCL13, CYP2J2, CYP3A5, CYP4B1, DDX3Y, DEGS1, DERL2, DES, DHRS11, DLK1, DNAJA3, DNAJB1, DPYSL3, DUSP5, EFEMP1, EFNB2, EIF1AY, EIF5A, ENO3, EPHA3, EPHB2, EPHX2,
EPN2, F12, FABP1, FABP7, FBXO11, FGFR3, FHL1, FOXF1, FRZB, FTH1, GAMT, GATC, GBP1, GBP2, GGT1, GGTLC1, GNG12, GPR65, GPX3, GTPBP8, GZMA, GZMK, HMGB2, HMGCS2, HMGN4,
HOPX, HSPA5, HSPB8, ID1, IFI44L, IFI6, IFRD2, IGF2BP3, IKBKE, IL32, IL7R, ITGAE, ITM2A, KCNJ16, KDM5D, KLK2, KLK3, KRT13, LDB3, LEPR, LGALS1, LGALS2, LGALS3BP, LRP2, LRRN3,
LSM5, LXN, LY6E, LY96, MALL, MAP3K5, MARCKSL1, MB, MMP12, MS4A12, MTA1, MXRA7, MYH11, MYH3, MYL1, MYL2, NDUFA3, NES, NFATC3, NKX3-1, NMRK1, NR2F1, NTRK2, NUTF2, P2RX5,
P3H2, PCLAF, PCYOX1, PDLIM3, PDLIM5, PDZK1, PECR, PHLDA2, PID1, PITX1, PLA2G2A, PLAAT4, PLAC8, PLAT, PLN, PLXNA2, PNMA2, POLE3, POSTN, PRKCA, PSIP1, PSMD10, PTN, PTP4A2, PTP4A3,
RBM34, RBP1, RBPMS, REEP1, RGS1, RHOBTB3, RPA3, RPS4Y1, RTN2, SAMSN1, SARAF, SH3BGRL, SIRT3, SLC17A3, SLC22A4, SLC25A37, SLC26A2, SLC26A3, SLC27A2, SLC35D1, SLC37A4, SLC4A4, SLN, SORD, SPINK2,
SPOCK2, SPRY2, SSR3, SUCLG2, SUSD4, SYNM, TAGLN, TAL1, TARP, TBL1X, TBX3, TENT5C, TGM2, TIMM9, TLE4, TM4SF1, TMEM100, TMEM158, TMEM255A, TMEM38B, TMEM9B, TMSB15A, TNIK, TNNC1, TNNI1,
TNNI2, TNNT1, TOR1A, TOX, TRIM14, TRIP6, TTC39A, TTN, TXNDC15, UGT2B17, USP9Y, VEGFA, VNN1, WEE1, WWTR1, ZBTB20, ZDHHC4, ZEB1, ZG16

Down-regulated or lower (245):
INA, UGCG, S100A9, ADGRL2, AKR1C1, MYO5C, ENPP2, PRRG1, TDRD12, OFD1, ZNF217, SCG5, RGS16, PROM1, ARID4B, ZNF395, IKZF1, NRN1, UBA1, DKK1, IPO13, DNM1L, PKM, GALNT14, EFHD1,
PIP4K2C, MTUS1, PERP, STAT6, GYG2, VPS13C, LPIN1, SLPI, LCN2, UPK1B, SCGN, DYNC1I1, ZNF536, AKR1C2, LRP1, DYNC2H1, EYA2, ARHGAP32, KDM6A, OSBPL1A, ARHGAP12, SLIT3, AKR1C3, SLC39A6, CEACAM6,
TRIM2, WSB1, DSP, SYBU, PFN2, S100A12, ST14, FST, OLFML2B, CARMIL1, EPB41L2, CXCL8, FGB, PHACTR1, LAMC2, QPCT, RDX, SUGCT, HSPH1, MS4A3, VAMP8, SCGB2A1, STXBP6, IFI27, CLEC11A,
FGL1, MSRB1, DRC9, SHTN1, CD74, GSTP1, GULP1, SLC12A2, KIF2C, HEBP2, RHOB, LAMP5, COPA, MYCN, CD248, BAZ1A, NOTCH3, CSTA, NXN, NYNRIN, SEMA3C, ALCAM, UBE4A, TNFRSF10B, MAN1A1,
MID1IP1, RBMS1, STMN2, HIVEP2, CALCOCO2, ELANE, SVEP1, BIK, DEFB1, CEMIP, FDPS, DDHD2, DUSP10, HOXC6, INPP4B, SCYL3, GPNMB, DLAT, JRKL, STC1, SERPINB2, IRS1, OSR2, MYO1D, CLDN10,
SC5D, SLC19A2, KRT17, APOD, SLC20A1, PLIN3, GCA, RBM39, PLXNB2, SMC1A, CDR2L, SIRPA, ASRGL1, CPM, RRS1, CPD, RPIA, CXCL5, CXCL1, FBXW7, ELK3, DHRS2, S100A11, PFKFB3, NCK2,
NRXN3, CDK16, CSNK1A1, ENO2, NTS, TRIB3, PRTN3, FCGRT, GOLGA8A, HSPA8, MMP11, PPL, TFCP2, FA2H, EMX2, MRE11, AZU1, PRRC2C, TFPI2, ALDH1A1, PLAU, TPP2, MFAP5, ADAMTS1, STEAP1,
S100A8, CST6, CHN1, DDX3X, HSP90AA1, ZMIZ2, SFRP1, CD200, CTSZ, HDAC7, SERPING1, USP9X, DCTN2, HOXB2, THBS2, CHST15, SERPINA5, PEG10, F13A1, KRT7, NCF2, WDTC1, RCBTB1, WFDC2, MXRA5,
SGPP1, PKP4, SERPINF1, HSPA2, CHST1, COX7A1, CCL20, ISLR, TWIST1, DAAM2, MUC4, SETBP1, FASN, PLXNA1, CYP46A1, HUWE1, TACSTD2, ACADVL, FABP6, GPX7, MKNK1, PLA2G15, PMEL, PDCD4, CHEK1,
ICAM1, COL15A1, SS18L1, JARID2, PIR, IL1R1, CPT1A, MMD, MYO1B, SLC17A7, GOLGA8H, MYO6, TFAP2C, S100P, TXNDC9, DMXL2, CDC20, SLC43A3, CYP26B1, CEP57
